# LJP005 HT29 24H-PD-0325901-0.04

Organism: Homo sapiens
Source: Enrichr library LINCS L1000 Chem Pert
Set type: genes differentially expressed after treatment with a drug or compound
Resource: https://clue.io/

Up-regulated or higher (169):
ABCA5, ACKR3, ADD3, ADH1C, ALDH2, ALDH5A1, ALDOC, AMACR, AMIGO2, ANKRD10, ANXA4, AOC1, ARL6IP5, ARMCX1, ARMCX3, ATP9A, BCL6, BEX4, BLNK, BNIP3L, C1RL, CALCOCO1, CAT, CCNG2, CCPG1,
CDH1, CDH17, CFB, CFTR, CITED2, CLIC5, CP, DCUN1D4, DDAH2, DDX17, DECR1, DEFB1, DNAJB2, EFHC1, EFNA1, ERBB3, F13A1, FAM13A, FCGBP, FGFR2, FMO5, FOXO4, GOLGA8H, GOLPH3L, GPX3,
GRAMD2B, GSDMB, GSN, GULP1, H2AC6, H2BC5, HBP1, HECA, HLA-DQA1, HPGD, HSD17B4, IDS, IFI27, IFI6, IFITM1, IRF7, ITM2C, JCHAIN, JUN, KLHL24, LXN, LY75, MAF, MAGED1, MAN1C1,
MAOA, MAP2K6, MINDY1, MME, MTSS1, MVP, MXI1, N4BP2L1, N4BP2L2, NEBL, NNMT, NOTCH2NLA, NPEPL1, NUPR1, OLFM4, OPTN, ORAI3, PBXIP1, PDCD4, PHYH, PIK3IP1, PINK1, PLCB4, PLPP3, PON2,
PPIC, PROM1, PROS1, PRSS8, PTPRK, QPRT, RAB13, RAB40B, RAB9A, RAP1GAP, RARRES1, RBKS, RHOQ, RNASE1, RNASET2, RNF128, RRAGC, RSRP1, SAT1, SCGB2A1, SEL1L3, SELENBP1, SELENOP, SEMA3C, SERINC5,
SERPINF1, SESN1, SH3BGRL, SLC2A3, SLC35E2B, SLC3A1, SLC4A4, SLC67A1, SLPI, SNX2, SOX4, SPATA20, SPINK1, ST6GALNAC2, SUCLG2, SULT1A1, SYBU, TCFL5, TFPI, TMC5, TNS1, TOX, TPM2, TPP1, TRIM2,
TRIM22, TSC22D3, TSPAN31, TTC39A, TUBA1A, TXNIP, UCP2, VDAC1, VIM, VPS13B, VPS13C, VWA5A, WDR13, WDR45, WDTC1, WIPI1, WLS, YPEL5, ZBTB10

Down-regulated or lower (138):
AGPAT5, ALDH1A3, ASF1B, ATAD2, AURKA, AURKB, BIRC5, BOP1, BUB1, CCNA2, CCNF, CCT5, CD320, CDC20, CDC25A, CDC45, CDC6, CDCA3, CDCA8, CDK1, CDKN2A, CDKN3, CDT1, CENPA, CENPN,
CENPU, CEP55, CHEK1, CHEK2, CSRP2, CXCR4, DDX21, DKC1, DKK1, DLGAP5, DNAJC9, DONSON, DTL, DUSP6, EIF1AX, EIF2S1, EMG1, EMP1, EXO1, FAM216A, FCN1, FEN1, FGFBP1, FOSL1, FOXM1,
FST, GINS1, GINS2, GINS3, GTSE1, HJURP, HMGB2, HPRT1, IER3, IFRD2, KIF15, KIF18B, KIF20A, KIF23, KIF4A, KRT13, LBR, LMNB2, MAD2L1, MCM10, MCM2, MCM3, MCM4, MCM5, MCM6,
MCM7, MELK, MICB, MKI67, MRTO4, MYBL2, MYC, NCAPG, NDC80, NEK2, NELL2, NIP7, NME1, NOLC1, NOP16, NOP56, NPM3, NUP155, ODC1, OIP5, PAICS, PBK, PHLDA1, PLK1, POLA2,
POLE2, PPAT, PPIF, PRC1, PRMT1, PSIP1, PTGS2, PUM3, RAD51, RFC2, RFC3, RRM2, SHCBP1, SKP2, SMC4, SNRPB, SNRPD1, SPC25, SPDL1, SRM, SUV39H1, SYNCRIP, TACC3, THBS1, TIMP3,
TIPIN, TMEM158, TMPO, TPX2, TRIP13, TSPAN4, TTK, TYMS, UBE2C, UBE2S, UCK2, VRK1, ZWINT
